# Lithocholic Acid-74 uM in DMSO-Rat-Primary rat hepatocytes-0.67d

Organism: Rattus norvegicus
Source: Enrichr library DrugMatrix
Set type: genes differentially expressed in rat or human cells and tissues after a compound
Resource: https://ntp.niehs.nih.gov/drugmatrix/

Up-regulated or higher (300):
Psmd2, Ubqln1, Fam32a, Rps15, Pmm2, Lars1, Hp, LOC682398, Dohh, Rcl1, Rack1, Guk1, Kdelr2, Sert1, Slc25a33, Arf5, Acsl4, Usp14, Fbxl3, Atf3, Rnf5, Rpl10, Dnajc3, Kansl2, Hadhb,
Rab5a, Ssr3, Mgat2, Tmem205, Map2k5, Slc38a2, Atp5po, Ahcy, P4hb, Rexo2, Ccdc47, Emc3, Ap1ar, RGD1565157, Arfgap3, Eif2s2, Osgin1, Psma6, Clp1, Stat3, Rpl29, Sdf2l1, Rnase4, Sar1b, Mtor,
Ip6k2, Polr2i, Tat, Psma1, Tars1, Cfi, Fam111a, Asns, Tmed2, Srxn1, Fetub, Hmga2, Eps8l2, Cacul1, Uso1, Cnot9, Mgst1, Retreg1, Abcc2, Dlc1, Rab5if, Sigmar1, Sec23b, Enc1, Magt1,
Dusp2, Dusp7, Papola, Ppp1cb, Eif4g2, Trnt1, Rnh1, Ppp1r15a, Dazap1, Nit1, Ttc1, Acox1, Tnfrsf12a, Plk2, Adprs, Aldh3a2, Rab6a, Ube2f, A2m, Mag, Gar1, Eif3g, Yipf5, Cisd3, Arih1,
Isyna1, Lgals8, Prdx1, Smim14, Cyp51, Yae1, Creld2, Psmb4, Pgap6, Mogs, Cox5a, Ccn2, Ap2m1, Dnajb9, Cdkn1a, Tfrc, Eif2s1, Psmb7, Akr1a1, Cops4, Atp5mc2, Grpel1, Impact, Yrdc, Zfp598,
Tardbp, Psmg1, Rnasek, Trir, Nek7, Tmem39a, Timm10, Vdac2, Pon1, Brd2, Slc37a4, Copb2, Rrp7a, Manf, Tsku, Hbp1, Copa, Cad, Zwint, Tst, Orm1, Rps6, Nupr1, Kti12, Atp1b3,
Adh1c, Psmb3, Ybx3, Tfg, Sec11a, Rmnd5a, Ube2b, Yars1, Pbld1, Hspb8, Psmd3, Itgb1, Sult1a1, Pmvk, Psmc4, Ifrd1, Rpl10a, Odc1, Fth1, Pnp, Chkb, Bag3, Pnpla2, Rnf181, Fosl1,
Erlin1, Prps1, Nedd4l, Tcp11l2, Xpo1, Cth, Eif4a1, Gabarap, Nherf1, Phlda3, Kat2b, Slc38a4, Baat, Cp, Jpt2, Ppm1b, Pgrmc1, Ddx6, Rad23b, Gadd45a, Tmed10, Psmd4, Slpi, Pitpnb, Gtpbp2,
Sec22b, Rnf10, Rab11fip5, Chac1, Msmo1, Mrps18b, Dhrs1, Gnpnat1, Baz1a, RGD1563521, Ssr4, Etnk1, Ppa1, Oser1, Tmbim6, Gclm, Ppp3r1, Hmgcs1, Smim7, Dph3, Nr0b2, Cacybp, Txnl4b, Ammecr1l, Akr1c14,
Rps11, Tprg1l, Klc1, Ivns1abp, Ldha, Eif5, Canx, Btg3, Fkbp1a, Blzf1, Fmo5, Ntmt1, Cyp2c22, Taldo1, Marchf6, Retsat, Tatdn2, Ccng1, Pdia3, Pts, Psmc2, Sars1, Hspa5, Carhsp1, Cxcl10,
Arl6ip5, Hspa13, Nploc4, Hspa8, Pdrg1, Serpina3m, Arl2bp, Gc, Depp1, Hmgcr, Ctsd, Ndel1, Lamtor3, Ece1, Ssna1, Npm1, Snrpb, Cdc42, Slc7a9, Maml3, Cisd1, Btf3, Stradb, Psma5, Spcs3,
Rassf1, Herpud1, Syvn1, Wdr45, Pdia4, Srsf5, Fgb, Psme4, Cept1, Smad5, Hbs1l, Ube2g2, Isg20l1, Srm, Nop58, Rbm10, Cnppd1, Etf1, Sertad1, Map2k1, Serp1, Atp5f1d, Slc3a2, Rbbp6, Rheb

Down-regulated or lower (300):
UGT1A6 Net1 Tsc22d4 Hspe1 Cdh1 Perp Sh3bgr Rbbp7 Rnaset2 Pcbp1 Sdf4 Txn1 Wtap Psmc1 Gadd45gip1 Popdc2 Egln1 Dynll1 Sf3b2 Gpnmb Asgr1 Npc2 Tln1 Cideb Psma4
Cpb2 Itm2c Comt Sptbn1 Cyp2e1 Nipsnap3a Ero1a LOC120101643 Swi5 C13h1orf115 Ssr2 Micos10 Srd5a1 Hsd17b6 Tagln2 Apoa2 Ola1 Dram2 Apoa1 Mrpl43 Myadm Ephx1 Slc16a3 Plbd2 Mtarc2
Ppp2cb Dars1 Cops6 Rras Uap1l1 RGD1561181 Vmp1 Adi1 Adss2 Psme1 Yipf1 Esd Mtx2 Zfand6 Serpina3c Atp5f1a Ythdf3 Tagln Slc4a4 Hmox1 Stmn1 Tubb5 Ldhal1 Rbis Churc1
Rpl23 Eif4e2 Tm4sf4 Rnf128 Wdfy1 Selenoh Fbl Samm50 Rpsa Ethe1 Vdac3 Arl6 C9 Gstm1 Bkgd Pigr Tmem183a Snx5 Cxcl1 Hdhd5 Hprt1 Gstt3 Hmgn1 Mrpl16 Selenbp1
Pacc1 Rps8 Ctsl Rnls Tspan3 Nme2 Immt Insig2 Anxa5 Wfdc2 Fam162a Tpm4 Mrpl45 Ugdh Nsdhl Txndc12 S100a16 Commd8 Eif3a Ninj1 Furin Hnrnpk Gsta2 Ca3 Skap2
Tceal8 Pgam1 Ttc19 Ebpl Ttc13 Acta2 Havcr1 Palm2akap2 Psmb10 Ndufb7 Hnrnpm Lhpp Plpp2 Pnrc1 Cdh17 Cd276 Cxxc5 Ugp2 Serpina3n Pdlim1 Prr13 Echdc2 Psme2 Wdr1 Sqor
Col18a1 Cfl1 Plcg1 Ostf1 Agrn Cpne3 Armc10 Rps20 Ddx24 Cxcl9 Msrb1 Cr1l Bmp1 Nlgn2 Snw1 Kpna3 Cd1d1 Ppfibp1 Eef2 Mrps35 Cnn2 Mgat4b Plat Slc22a1 Slc40a1
Cavin3 Snrpel1 Lamp2 Gbe1 Calm3 Stap2 Tes Dsp Tram1 Akr7a3 Dynlt3 Bri3 Bcap31 Serpinb9 Tnfaip1 Selenof Wdr36 Acadl Csde1 Nrep Dnpep Cd14 Spp2 Cdv3l1 Flna
Pkp2 Rpl12 Sfpq Fads1 Cstb Tecpr1 Afg3l2 Mrps12 Apoe Urah Gclc Sod2 Serpina10 Tgm2 Dnajc8 Ccl2 Bnip3l Dstn Psmb9 Rps19 RGD1564906 Pyroxd2 Pip4p2 Bsg Acta1
Ubl3 Rps10 Aifm1 Adtrp Prph Lgals3 Reln Mif Urod Dio3 LOC100910973 Uqcrh Calm2 Mpp1 Pmpca Rbp1 Rhoc Slc22a18 Atp5mc3 Cnp Hmgn3 Hikeshi Pum3 Klf6 Auh
Park7 RGD1309362 G0s2 Nedd4 Tmem50a Serbp1 Smox Ctsf Rnf130 Plin3 Ptgr1 Tsen34 Anp32a Rbm3 Tmem176a Myh9 Dnaja2 Cav1 Fam91a1 Manba Hcfc1r1 Lsr Gtf2h5 Skic8 Gstp1
Ndufa3 Alb Lamp1 Lgals3bp Dcakd Sox4 Sft2d2 Nipsnap1 Alcam Ttn Pdlim5 Usp5 Znrf1 Rarres2 Clu Dync1i2 Glul Adm F10 C2 Trap1 St3gal6 Mrps33 Nfe2l2 Slc2a1
